# GSE214514_3_v_2_bmal1_mouse

Organism: Mus musculus (genes given as human orthologs)
Source: Harmonizome dataset RummaGEO Gene Perturbation Signatures
Set type: gene perturbation
Association: gene-gene perturbation associations by differential expression of genes across RNA-seq samples from NCBI GEO
Measurement: gene expression by RNA-seq

wt aged microglia cd11b cre age vs ko young microglia cd11b cre bmal1 lox/lox age (RummaGEO, )

Increased expression (1028):
ABCA1 ABCA9 ABCB1 ABCC3 ABCD1 ABCG1 ABHD12 ABHD15 ABI3 ABL1 ACCS ACOX3 ACP2 ADAM15 ADAM17 ADAM8 ADAMTS16 ADAP2 ADCY7 ADGRE1 ADGRG1 ADORA3 ADRB2 AGA AIF1
AIM2 AKAP13 AKNA ALG1 ALG8 ALOX5 ALOX5AP AMZ1 ANG ANGPTL7 ANKLE2 ANKRD44 ANXA3 AP1G2 AP5B1 APAF1 APBB1IP APOBEC1 APOBEC3H APOBR ARAP3 ARHGAP17 ARHGAP22 ARHGAP25 ARHGAP27
ARHGAP30 ARHGAP4 ARHGAP45 ARHGAP9 ARHGDIB ARHGEF6 ARID3A ARID3B ARL10 ARL11 ARL4C ARMC7 ARPC1B ARRB2 ARRDC1 ARSB ARSG ASAH1 ASAP3 ASB10 ASB2 ATF3 ATP7B ATP8A2 AUP1
AVPR2 B2M B3GALNT1 B3GALT4 B4GALT1 BANK1 BATF3 BAZ1A BCL2L11 BCL3 BCO2 BID BIN1 BIN2 BIRC2 BLNK BMF BMP2K BRIP1 BST2 BTBD19 BTG1 BTG2 BTK C16orf54
C19orf38 C1orf162 C1QA C1QB C1QC C3AR1 C5AR1 C5AR2 C6orf120 CALHM2 CAMK1 CAPG CAPN3 CAPNS2 CARD11 CARD6 CARD9 CASP2 CASP8 CASS4 CCDC86 CCDC88B CCDC93 CCL17 CCL2
CCNG2 CCNL1 CCR2 CD101 CD14 CD164 CD180 CD244 CD276 CD300A CD300LB CD33 CD34 CD37 CD48 CD52 CD53 CD68 CD74 CD82 CD83 CD84 CD86 CD9 CDCA4
CDCA7 CDH23 CDK6 CEBPA CEBPD CEP192 CEP68 CERS2 CFH CGAS CHST12 CHST14 CHST7 CIITA CIROZ CLCF1 CLCN5 CLEC5A CLEC7A CLIC1 CLK1 CLN3 CLN5 CLN8 CMKLR1
CMTM3 CMTM6 CMTM7 CNPPD1 COL15A1 COL27A1 COL6A3 COLGALT1 COMT CORO1A CORO1B CREG1 CRYBA4 CRYBB1 CRYL1 CSF1R CSF2RB CSF3R CSK CSMD3 CSNK1E CSTF1 CTNS CTSA CTSB
CTSC CTSD CTSF CTSH CTSL CTSS CTSZ CTTNBP2NL CX3CR1 CXCL16 CXCR4 CYB561A3 CYBA CYBC1 CYFIP1 CYP27A1 CYP4V2 CYREN CYRIB CYSLTR1 CYTH4 CYTIP DAGLB DAPP1 DCLRE1C
DDOST DDX31 DDX43 DENND1C DENND2C DERL1 DGLUCY DHRS3 DHX58 DIP2B DISC1 DNA2 DNAJB13 DNASE2 DNM2 DOCK10 DOCK11 DOCK2 DOCK8 DOK1 DOK3 DPAGT1 DPEP3 DSE DTX3L
DTX4 DUSP1 DUSP6 DYNLT2 EBF4 EBI3 ECSCR EDEM1 EDEM2 EEF2K EEIG2 EFNB1 EGR1 EHBP1L1 EHD4 ELF1 ELF4 ELK3 ELMO1 ELMOD2 ELOVL1 EMILIN2 EML4 EMP3 ENGASE
ENTPD1 EPB41L2 EPSTI1 ERAP1 ERF ERN1 ERP29 ESPL1 ESYT1 ETS1 EXOSC5 EYA4 F11R F13A1 FAM110A FAM111A FAM167B FAM3A FAM76B FAM78A FAM89B FAM91A1 FBLIM1 FCER1G FCGR1A
FCGRT FCRL2 FERMT3 FES FGD2 FGD3 FGL2 FGR FHL3 FHOD1 FILIP1L FLCN FLI1 FMNL1 FMNL3 FOS FRMD4A FRMD4B FRRS1 FSCN1 FURIN FYB1 GAL3ST4 GALNT10 GALNT12
GALNT3 GALNT4 GBA1 GBGT1 GCNT1 GFM2 GGT5 GGTA1 GIT2 GLB1 GLIPR1 GMFG GMIP GMPR2 GNA15 GNGT2 GNS GOLM1 GP9 GPATCH3 GPR155 GPR157 GPR15LG GPR160 GPR183
GPR34 GPR65 GPR84 GPSM3 GRAMD1A GRN GSDMD GTF2IRD2 GUSB GZMA H2AC19 HACD4 HAVCR2 HCK HCLS1 HEATR1 HEATR5A HERPUD1 HEXA HEXB HFE HGSNAT HHEX HK2 HK3
HLA-DMA HLA-DMB HLA-DOA HLA-DOB HLA-DQA1 HLX HPGD HPGDS HPS3 HPS4 HS1BP3 HS6ST1 HVCN1 ICAM1 ICOSLG IER2 IER5 IFFO1 IFI30 IFI35 IFITM10 IFNAR2 IFNGR1 IFNGR2 IGFLR1
IGSF6 IKZF1 IL10RA IL10RB IL13RA1 IL16 IL17C IL17RA IL1A IL1B IL1RN IL21R IL33R IL36R IL4R IL6R IL7R INKA1 INPP4B INPP5D INSYN2B INTS6L IQGAP3 IRAG2 IRAK4
IRF1 IRF4 IRF5 IRF8 IRF9 ITGA5 ITGA6 ITGA9 ITGAL ITGAM ITGAX ITGB1 ITGB2 ITGB3 ITGB5 ITGB7 ITPRIP ITPRIPL1 ITPRIPL2 IVNS1ABP JPT2 JUN JUNB KCND1 KCNJ2
KCNK13 KCNK6 KCTD12 KDELR2 KIAA2013 KLF3 KLF6 KLHL25 KLHL38 KLHL6 KLK8 LACC1 LAG3 LAPTM5 LAT2 LCP1 LCP2 LEPROT LGALS3BP LGALS9 LGMN LHFPL2 LIMD2 LIPA LIPH
LITAF LMO2 LPAR5 LPAR6 LPCAT1 LPCAT2 LPCAT3 LPXN LRCH4 LRP5 LRRC25 LRRC3 LRRC39 LRRC8D LRRK1 LSP1 LST1 LTC4S LY6E LY86 LY9 LYL1 LYN M6PR MAF
MAFB MALT1 MAMDC4 MAN1A1 MAN2B1 MAN2B2 MANBA MAP2K3 MAP3K1 MAP3K14 MAP3K3 MAP3K8 MAPK14 MARCHF1 MARCKS MASP2 MBNL1 MCFD2 MCL1 MCM3 MED22 MEF2A MEF2C MERTK METTL25B
MFAP3 MFNG MFSD11 MGAT2 MGAT4A MILR1 MKNK1 MLPH MLXIP MLXIPL MMP2 MOB1A MOB3A MOB3C MOGS MOV10 MRC1 MRC2 MTA2 MTCL2 MTDH MTHFD2 MTR MTUS1 MYADM
MYADML2 MYC MYD88 MYLIP MYMK MYO18B MYO1F MYO1G NAALAD2 NAGA NAGLU NAGPA NAPSA NBEAL2 NCAPH NCF1 NCF2 NCF4 NCKAP1L NCKAP5L NCOA3 NCSTN NDST2 NECTIN2 NECTIN4
NEK6 NEMP2 NEURL3 NFAM1 NFATC1 NFATC2 NFE2L2 NFKB1 NFKBID NFKBIE NFYA NHLRC3 NIBAN1 NLRP1 NLRP3 NOL9 NOP2 NOTCH2 NPC1 NPC2 NPL NPNT NRIP1 NRM NRP1
NRROS NTPCR NUAK1 NUAK2 NUMB NUP58 OLFML2B OLFML3 OPHN1 ORAI1 ORAI3 OSBPL11 OSM OTULINL P2RX4 P2RX7 P2RY12 P2RY13 P2RY6 P3H2 P4HA1 PACC1 PAG1 PALD1 PARP10
PARP14 PARP8 PARP9 PARVG PCDHA6 PDE3B PDGFB PDIA3 PDIA6 PFKFB3 PGCKA1 PGD PHLDB3 PHYHD1 PICALM PIEZO1 PIGM PIGV PIK3AP1 PIK3CD PIK3CG PIK3R5 PIK3R6 PIP4P1 PLA2G15
PLA2G4A PLAC8 PLAGL2 PLAU PLBD1 PLBD2 PLCB2 PLCG2 PLD1 PLD4 PLEK PLEKHA2 PLEKHO1 PLGRKT PLK3 PLOD1 PLOD3 PLPPR3 PLXDC1 PLXDC2 PLXNB2 PMEPA1 PMP22 PNP PNPLA7
POFUT4 POLA2 POLM PON3 POU2F2 PPP1R18 PPP1R3B PPP1R9B PPRC1 PRCP PRDM1 PRKAB1 PRKCD PRMT2IP PROS1 PRRC1 PSD4 PSEN1 PSKH1 PSMB8 PTAFR PTBP1 PTBP3 PTGS1 PTPN1
PTPN18 PTPN6 PTPRC PTPRE PTPRJ PTPRO RAB20 RAB27A RAB32 RAB39A RAB3IL1 RAB43 RAC2 RAD9A RADX RALB RAP1B RAPGEF5 RASA4 RASAL3 RASGRP3 RASSF4 RASSF5 RBL1 RBM47
RCBTB2 RCSD1 REEP4 REL RELA RENBP RESF1 RETREG1 RFFL RFT1 RGMB RGS1 RGS10 RGS19 RGS2 RHBDF2 RHOB RHOBTB1 RHOG RHOH RIGI RIN3 RINL RNASE4 RNASE6
RNASEL RNASET2 RNF135 RNF139 RNF180 RNPEP RPS6KA1 RRAD RRBP1 RREB1 RRP1B RSRP1 RTN4RL1 RUBCNL RUNX1 RUNX3 SACK1G SALL1 SALL3 SAMHD1 SASH3 SCAMP2 SCPEP1 SDF2L1 SELL
SELPLG SEMA4C SEMA4D SERINC3 SERPINF1 SFT2D1 SFXN2 SGK1 SGPL1 SH2B2 SH2B3 SH2D3C SH3BP1 SH3BP2 SH3TC1 SHC1 SHISA5 SIGMAR1 SIPA1 SIRPA SIRT7 SKIL SLA SLAMF7 SLAMF8
SLAMF9 SLC10A3 SLC11A1 SLC12A7 SLC12A9 SLC15A3 SLC15A4 SLC16A3 SLC16A6 SLC17A9 SLC25A45 SLC26A1 SLC26A2 SLC29A1 SLC29A3 SLC2A5 SLC31A2 SLC35B2 SLC35C1 SLC35F6 SLC37A2 SLC38A12 SLC38A7 SLC38A9 SLC40A1
SLC41A3 SLC44A2 SLC46A1 SLC46A3 SLC4A7 SLC61A1 SLC66A3 SLC7A7 SLC7A8 SLC9A9 SLCO2B1 SLCO4A1 SMAP2 SMARCD2 SMIM3 SMPDL3B SNCAIP SNRPA SNX18 SNX20 SOCS3 SOWAHC SPATA13 SPI1 SPINT1
SPNS3 SPPL2A SPPL3 SPSB1 SPTLC2 SPTY2D1 SRD5A3 SRGAP2 SRGN SRPK3 SSH2 ST3GAL6 ST6GALNAC4 STAB1 STARD3 STARD5 STARD9 STAT6 STING1 STK10 STRADA STT3A STYXL2 SUN2 SURF4
SUSD3 SYK SYNGR2 TAF1D TAFAZZIN TAGAP TAL1 TANC2 TAP1 TAP2 TAPBP TASL TBC1D2B TBXAS1 TCIRG1 TCN2 TEC TENT5A TENT5C TEP1 TES TFE3 TFPI TGFB1 TGFBI
TGFBR1 TGFBR2 TGIF1 TGM2 THEMIS2 TICAM1 TICAM2 TIFA TIFAB TIMP2 TIPE2 TIRAP TLN1 TLR1 TLR2 TLR4 TLR5 TLR6 TLR7 TLR9 TM6SF1 TMC6 TMEM106A TMEM115 TMEM119
TMEM131L TMEM135 TMEM140 TMEM168 TMEM176A TMEM176B TMEM185B TMEM229B TMEM268 TMEM273 TMEM37 TMEM43 TMEM63A TMEM71 TMEM86A TMIGD3 TMPPE TNFAIP3 TNFRSF13B TNFRSF14 TNFRSF17 TNFRSF1A TNFRSF1B TNFRSF21 TNFSF13B
TNNI2 TOP3A TOR1B TOR3A TOR4A TP53 TPBGL TPP1 TPST2 TRAF3IP3 TRAM1 TRAM2 TRAPPC14 TREM2 TREX1 TRH TRIB1 TRIM14 TRIM27 TRIM36 TRIM47 TRIM65 TRIT1 TRMT1L TRMT2A
TRPM2 TRPV2 TSPAN14 TSPAN18 TSPAN32 TSPAN4 TTC13 TTC7A TUBGCP5 TWF2 TXNIP TYK2 TYROBP UAP1L1 UBA7 UBASH3B UCP2 UNC13D UNC93B1 UPK1B VASP VAV1 VAV2 VMA22 VPS18
VRK2 VSIR WAS WASF2 WASHC4 WDFY2 WDFY4 WDR81 WSB1 XBP1 YTHDF2 ZBTB34 ZC3H12A ZFHX3 ZFP36 ZFP36L1 ZFP36L2 ZFP69 ZFP90 ZNF217 ZNF221 ZNF263 ZNF324 ZNF691 ZNF710
ZSWIM6 ZUP1 ZYX

Study: GSE214514
Link: https://rummageo.com/term-search?q=GSE214514
